Organism: Mus musculus
Source: BioGRID ORCS
Library: CRISPRn Targeted Library (Haining, 2017) (CRISPRn, knockout, Cas9)
Format: in vivo, phenotype screen
Genes scored: 455
Analysis: STARS
Hit criterion: Score.3 (FDR) < 0.1
Study: Manguso RT (2017), PMID 28723893

Hits (62):
- Ripk1 (receptor (TNFRSF)-interacting serine-threonine kinase 1): STARS Score 8.95
- Irf1 (interferon regulatory factor 1): STARS Score 8.14
- H2-T23 (histocompatibility 2, T region locus 23): STARS Score 7.75
- Adar (adenosine deaminase, RNA-specific): STARS Score 7.58
- Pdia3 (protein disulfide isomerase associated 3): STARS Score 7.56
- Calr (calreticulin): STARS Score 7.55
- Tap2 (transporter 2, ATP-binding cassette, sub-family B (MDR/TAP)): STARS Score 7.1
- Prmt7 (protein arginine N-methyltransferase 7): STARS Score 6.6
- Ppp1r15a (protein phosphatase 1, regulatory subunit 15A): STARS Score 6.49
- Ptpn2 (protein tyrosine phosphatase, non-receptor type 2): STARS Score 6.45
- Pcif1 (phosphorylated CTD interacting factor 1): STARS Score 6.44
- Stub1 (STIP1 homology and U-Box containing protein 1): STARS Score 6.31
- Birc2 (baculoviral IAP repeat-containing 2): STARS Score 6.26
- Tbk1 (TANK-binding kinase 1): STARS Score 6.07
- Tap1 (transporter 1, ATP-binding cassette, sub-family B (MDR/TAP)): STARS Score 6
- Traf3 (TNF receptor-associated factor 3): STARS Score 5.79
- Gpi1 (glucose-6-phosphate isomerase 1): STARS Score 5.48
- Erap1 (endoplasmic reticulum aminopeptidase 1): STARS Score 5.48
- Tapbp (TAP binding protein): STARS Score 5.36
- Cdc7 (cell division cycle 7): STARS Score 5.29
- Rnf31 (ring finger protein 31): STARS Score 5.2
- Ubqln1 (ubiquilin 1): STARS Score 5.13
- Cd47 (CD47 antigen (Rh-related antigen, integrin-associated signal transducer)): STARS Score 5.03
- Zc3hav1 (zinc finger CCCH type, antiviral 1): STARS Score 5.02
- Psenen (presenilin enhancer gamma secretase subunit): STARS Score 5.01
- Maea (macrophage erythroblast attacher): STARS Score 4.88
- Ncstn (nicastrin): STARS Score 4.8
- Adrm1 (adhesion regulating molecule 1 26S proteasome ubiquitin receptor): STARS Score 4.67
- Adnp (activity-dependent neuroprotective protein): STARS Score 4.53
- Rbck1 (RanBP-type and C3HC4-type zinc finger containing 1): STARS Score 4.32
- Otulin (OTU deubiquitinase with linear linkage specificity): STARS Score 4.25
- Ywhaz (tyrosine 3-monooxygenase/tryptophan 5-monooxygenase activation protein, zeta polypeptide): STARS Score 4.17
- Scrib (scribbled planar cell polarity): STARS Score 4.14
- Atf4 (activating transcription factor 4): STARS Score 4.13
- Cr1l (complement C3b/C4b receptor 1 like): STARS Score 4.07
- Cebpg (CCAAT/enhancer binding protein gamma): STARS Score 4.04
- Gpaa1 (GPI anchor attachment protein 1): STARS Score 4.03
- Kdm5a (lysine demethylase 5A): STARS Score 3.94
- Otub1 (OTU domain, ubiquitin aldehyde binding 1): STARS Score 3.93
- Setdb1 (SET domain, bifurcated 1): STARS Score 3.87
- Traf6 (TNF receptor-associated factor 6): STARS Score 3.85
- Socs1 (suppressor of cytokine signaling 1): STARS Score 3.8
- Sephs1 (selenophosphate synthetase 1): STARS Score 3.8
- Rer1 (retention in endoplasmic reticulum sorting receptor 1): STARS Score 3.71
- Tsc1 (TSC complex subunit 1): STARS Score 3.66
- Gng12 (guanine nucleotide binding protein (G protein), gamma 12): STARS Score 3.53
- Trim28 (tripartite motif-containing 28): STARS Score 3.46
- Zfyve27 (zinc finger, FYVE domain containing 27): STARS Score 3.36
- Plxna1 (plexin A1): STARS Score 3.31
- Picalm (phosphatidylinositol binding clathrin assembly protein): STARS Score 3.26
- Xrn1 (5'-3' exoribonuclease 1): STARS Score 3.25
- Tab1 (TGF-beta activated kinase 1/MAP3K7 binding protein 1): STARS Score 3.23
- Chic2 (cysteine-rich hydrophobic domain 2): STARS Score 3.22
- Rnf19b (ring finger protein 19B): STARS Score 3.19
- Ube2n (ubiquitin-conjugating enzyme E2N): STARS Score 3.19
- Sp140 (Sp140 nuclear body protein): STARS Score 3.18
- Tox4 (TOX high mobility group box family member 4): STARS Score 3.15
- Smg7 (SMG7 nonsense mediated mRNA decay factor): STARS Score 3.13
- Ric8a (RIC8 guanine nucleotide exchange factor A): STARS Score 3.1
- Atrx (ATRX, chromatin remodeler): STARS Score 3.1
- Tab2 (TGF-beta activated kinase 1/MAP3K7 binding protein 2): STARS Score 3.09
- Tead1 (TEA domain family member 1): STARS Score 3.08

Screen: Tumorigenicity in presence of immunotherapy in B16-F10, Immunotherapy (GVAX + PD-1 blockade)
sgRNAs that are significantly depleted from tumours treated with immunotherapy ( GVAX + PD-1 blockade) relative to TCRalpha KO mice which are unable to apply adaptive immune-selective pressure on the tumours,  indicate that loss of the targeted gene increased the sensitivity of tumour cells to immune attack|The immunotherapy consisted of animals injected with tumour cells being treated with a granulocyte-macrophage colony-stimulating factor (GM-CSF)-secreting, irradiated tumour cell vaccine (GVAX) combined with PD-1 blockade using a monoclonal antibody against PD-1 to generate an adaptive immune response sufficient to apply immune-selective pressure on the tumour cells
Cells: B16-F10 (Melanoma Cell Line)
Setup: Implantation to Mouse Model, 12 Days, Immunotherapy (GVAX + PD-1 blockade)
Phenotype: tumorigenicity
